# BRD-K18059238_GAMMA-LINOLENIC ACID (18:3 n-6)_VCAP_24.0_h_10.0_um

Organism: Homo sapiens
Source: Harmonizome dataset LINCS L1000 CMAP Signatures of Differentially Expressed Genes for Small Molecules
Set type: small molecule perturbation
Association: gene-small molecule associations by differential expression of gene following small molecule perturbation
Measurement: gene expression by L1000 assay

Increased expression (112):
- 1060P11.3
- A2M (alpha-2-macroglobulin)
- ADM (adrenomedullin)
- ALOX5 (arachidonate 5-lipoxygenase)
- ARHGDIB (Rho GDP dissociation inhibitor beta)
- ARL4C (ARF like GTPase 4C)
- ARMCX1 (armadillo repeat containing X-linked 1)
- ATF3 (activating transcription factor 3)
- AZGP1 (alpha-2-glycoprotein 1, zinc-binding)
- CASP10 (caspase 10)
- CCR2 (C-C motif chemokine receptor 2)
- CD44 (CD44 molecule (IN blood group))
- CD47 (CD47 molecule)
- CD55 (CD55 molecule (Cromer blood group))
- CD74 (CD74 molecule)
- CD86 (CD86 molecule)
- CDC42EP3 (CDC42 effector protein 3)
- CDC50B (cell division cycle 50 P4-ATPase accessory subunit B)
- CDH3 (cadherin 3)
- CHST15 (carbohydrate sulfotransferase 15)
- COL1A2 (collagen type I alpha 2 chain)
- CPQ (carboxypeptidase Q)
- CRYBG1 (crystallin beta-gamma domain containing 1)
- CSGALNACT1 (chondroitin sulfate N-acetylgalactosaminyltransferase 1)
- CSTA (cystatin A)
- CTSS (cathepsin S)
- CYP4B1 (cytochrome P450 family 4 subfamily B member 1)
- DIPK1A (divergent protein kinase domain 1A)
- DLK1 (delta like non-canonical Notch ligand 1)
- DPYD (dihydropyrimidine dehydrogenase)
- ENTPD1 (ectonucleoside triphosphate diphosphohydrolase 1)
- FCER1A (Fc epsilon receptor Ia)
- FCGR2B (Fc gamma receptor IIb)
- FHL1 (four and a half LIM domains 1)
- FHOD3 (formin homology 2 domain containing 3)
- FRY (FRY microtubule binding protein)
- FZD1 (frizzled class receptor 1)
- GALC (galactosylceramidase)
- GATA3 (GATA binding protein 3)
- GNA15 (G protein subunit alpha 15)
- H2AZ2 (H2A.Z variant histone 2)
- HBB (hemoglobin subunit beta)
- HLA-DQA1 (major histocompatibility complex, class II, DQ alpha 1)
- HLA-DQB1 (major histocompatibility complex, class II, DQ beta 1)
- HS2ST1 (heparan sulfate 2-O-sulfotransferase 1)
- HSPA6 (heat shock protein family A (Hsp70) member 6)
- IFI16 (interferon gamma inducible protein 16)
- IGL (immunoglobulin lambda locus)
- ITGA4 (integrin subunit alpha 4)
- JUN (Jun proto-oncogene, AP-1 transcription factor subunit)
- KCTD14 (potassium channel tetramerization domain containing 14)
- LPAR6 (lysophosphatidic acid receptor 6)
- LYZ (lysozyme)
- MAFF (MAF bZIP transcription factor F)
- MEF2C (myocyte enhancer factor 2C)
- MME (membrane metalloendopeptidase)
- MNDA (myeloid cell nuclear differentiation antigen)
- MPZL2 (myelin protein zero like 2)
- MSMB (microseminoprotein beta)
- NCAM1 (neural cell adhesion molecule 1)
- NCF2 (neutrophil cytosolic factor 2)
- NEB (nebulin)
- NELL2 (neural EGFL like 2)
- NFE2L3 (NFE2 like bZIP transcription factor 3)
- NIBAN1 (niban apoptosis regulator 1)
- NID1 (nidogen 1)
- NOL3 (nucleolar protein 3)
- NOX4 (NADPH oxidase 4)
- OPN3 (opsin 3)
- P3H2 (prolyl 3-hydroxylase 2)
- PCP4 (Purkinje cell protein 4)
- PDE4B (phosphodiesterase 4B)
- PIK3CA (phosphatidylinositol-4,5-bisphosphate 3-kinase catalytic subunit alpha)
- PLCB1 (phospholipase C beta 1)
- PLIN2 (perilipin 2)
- PLXNC1 (plexin C1)
- PON3 (paraoxonase 3)
- POSTN (periostin)
- PPP1R15A (protein phosphatase 1 regulatory subunit 15A)
- PRR15L (proline rich 15 like)
- PTPRO (protein tyrosine phosphatase receptor type O)
- PXN (paxillin)
- QPCT (glutaminyl-peptide cyclotransferase)
- RAB27A (RAB27A, member RAS oncogene family)
- RAB38 (RAB38, member RAS oncogene family)
- RAD51AP1 (RAD51 associated protein 1)
- RCBTB2 (RCC1 and BTB domain containing protein 2)
- RNASE6 (ribonuclease A family member 6)
- RNH1 (ribonuclease/angiogenin inhibitor 1)
- S100A8 (S100 calcium binding protein A8)
- SDC1 (syndecan 1)
- SERINC5 (serine incorporator 5)
- SERPINA1 (serpin family A member 1)
- SHC1 (SHC adaptor protein 1)
- SOCS2 (suppressor of cytokine signaling 2)
- SOX11 (SRY-box transcription factor 11)
- SULF1 (sulfatase 1)
- SUSD4 (sushi domain containing 4)
- TACSTD2 (tumor associated calcium signal transducer 2)
- TBC1D9 (TBC1 domain family member 9)
- TGFA (transforming growth factor alpha)
- TMEM35A (transmembrane protein 35A)
- TNFSF10 (TNF superfamily member 10)
- TRD (T cell receptor delta locus)
- TRDV3 (T cell receptor delta variable 3)
- TRIM2 (tripartite motif containing 2)
- UBE2L6 (ubiquitin conjugating enzyme E2 L6)
- VEGFA (vascular endothelial growth factor A)
- VLDLR (very low density lipoprotein receptor)
- XIST (X inactive specific transcript)
- ZFP36 (ZFP36 zinc finger CCCH-type)
- ZNF274 (zinc finger protein 274)

Decreased expression (74):
ACKR1, ACLY, ADIRF, AGR2, ALDH18A1, ANXA5, BDH1, BST2, CALD1, CCL19, CD81, CD99, CDC20, CDKN3, COMP, CTSG, CXCL14, CYFIP2, EIF4EBP1, EIF5A, F3, FABP5, FSTL1, GALNT1, GOLM1,
GPI, HACD2, HIGD1A, HOXC6, HTRA1, IFITM2, IGFBP4, KRT10, LTBP1, LYPLA1, MSX1, NPDC1, NPY, PCDH9, PGAM1, PLS3, PRDX1, PRDX2, PRDX4, PRKCZ, PTGDS, RABAC1, RPL27A, RPL37A, RPL38,
RPS11, RPS26, RPS27L, SCYL3, SELENOP, SEPTIN11, SERPINE2, SKP1, SPDEF, SPINK1, SRI, STOM, TACC1, TCN1, TECR, TFF1, TFF3, TGFBR2, THBS4, TNFRSF10B, TPBG, TSPAN13, TSPAN3, UAP1
